Organism: Mus musculus
Source: PTMsigDB
Category: sites that change under a treatment, curated by PhosphoSitePlus

Proteins with sites that go up (6):
- Akt1 (Akt serine/threonine kinase 1): S473 up; PMID 17420255, 12082108, 17218256
- Csf1r (colony stimulating factor 1 receptor): Y721 up; Y807 up; Y559 up; Y697 up; Y706 up; PMID 8262059, 9191055, 17420255, 9312046, 21041311, 2160591 and 4 more
- Ets2 (Ets proto-oncogene 2, transcription factor): T72 up; PMID 9710599, 11027273
- Kdr (kinase insert domain protein receptor): Y1212 up; PMID 15107818, 12023952
- Mapk1 (mitogen-activated protein kinase 1): T183 up; Y185 up; PMID 12032835, 17420255, 12082108, 17218256
- Mapk3 (mitogen-activated protein kinase 3): T203 up; Y205 up; PMID 12032835, 17420255, 12082108, 17218256

Signature: M CSF
